Gene set: Perturb_5416_KD_NCOA2_SRP166302
Species: Homo sapiens
Database: Harmonizome dataset PerturbAtlas Signatures of Differentially Expressed Genes for Gene Perturbations
Description: KD perturbation targeting NCOA2 in endometrial stromal cells cell line (Study accession: SRP166302) (PerturbAtlas)
Set type: gene perturbation
Association: gene-gene perturbation associations by differential expression of gene A following perturbation of gene B
Measurement: gene expression by RNA-seq

Increased expression (6):
FAM43A, MAMDC2, FAIM2, TMEM26, PAPPA, ZMAT3

Decreased expression (7):
CHCHD4, WDR77, CYB5B, HARS1, LIMK1, CFL2, METTL9
